Organism: Homo sapiens
Source: Enrichr library RNAseq Automatic GEO Signatures Human
Set type: genes differentially expressed between conditions of a GEO RNA-seq study

Up-regulated or higher (250):
MOB4, ZNF322, SMIM11, HAUS6, BUB3, CTC-487M23.8, PSMG2, MRPS17, KGD4, MRPS33, LAMTOR3, MALSU1, RAD54B, CYRIB, TMED7, DARS1, TMEM106B, ZMYM6, GABPA, EIF1AX, MT-ND2, MTRNR2L3, CETN3, EFCAB13, PYURF,
RUFY2, FASTKD3, RP11-49K24.6, ISCA1, TMEM258, UBXN8, RPA3, GLO1, MACIR, SLC25A53, ALG6, COPS5, BRME1, PAQR3, GTPBP8, ZNF100, BOLA2, PPEF2, SLTM, ZNG1C, CCNC, PTGES3, MRPL42, ATG4A, NUP37,
RFC4, THUMPD1, SYS1-DBNDD2, PSMD10, NGRN, MXD3, MTRNR2L11, SDHAF2, SNAP23, ERLIN2, CASP6, ZNG1E, ARLN, MIS18A, EXOC6, DUSP19, ZRANB2, RFXAP, ARPP19, DENND6A, DHRS7B, HNRNPDL, C1D, PTPMT1, SENP3-EIF4A1,
CNTD1, BRIX1, SMIM8, TMEM161B, PSMC1, BZW1P2, RP11-64K7.1, STXBP3, LRBA, UPK3BL1, LYRM7, AC008074.1, NRAS, ZNG1A, GSKIP, TPRKB, RPP30, ZNHIT6, BRMS1L, DPM1, LIN9, SAP18, MIGA1, BET1, SPCS3,
SPDL1, SEC61G, SCOC, CIMIP2A, HYPK, CWC15, NDUFC1, MT-ND3, CDIN1, POLR1F, RNASEK-C17orf49, USP1, MED4, INKA1, TWF1, LSM11, SF3B4, FBXO36, JSRP1, MOB1B, ALG10B, SNRPB2, DCAF17, ACTA1, CAPZA1,
MTX3, NDUFB3, PRIM1, SNRPD1, C18orf32, CYP20A1, MAGOHB, GATC, MEST, SNHG28, TMEM17, SASS6, NUP43, ARL17A, PSTK, LRRC40, POLR3F, LSM8, CEMP1, SF3B6, RNASEH2A, DDTL, FMC1, NOC3L, SNRNP48,
S100A10, EIF5AL1, BRICD5, ZNF92, SREK1IP1, GPHRA, IER3IP1, UEVLD, UBE2N, DNAJB14, TMEM18, CBR4, WNT3, CDKAL1, RBIS, MZT1, VPS13A, HMGB1P5, ZNF578, RBL1, PGRMC1, ERCC5, TMA16, PMS1, MRPS36P1,
LSM3, RFC1, ELMOD2, KIF3A, SGO2, USP45, ANKRD46, RFK, ALKBH4, TMEM144, EFCAB7, LIN37, RP11-435I10.4, RAB14, CERS6, ZFTA, CDC7, RBX1, PPP1CB, C5orf34, FDX1, ZNF680, ZSWIM1, MT-ATP8, GOLT1B,
PGGT1B, GOPC, BROX, GMNN, VPS26A, MFSD8, SS18L2, CEP192, HILPDA, ATOX1, NPHP3-ACAD11, CFAP418, TAGLN2, GMFB, ARL2-SNX15, JPT1, CPOX, RAMAC, POLR2K, RIMBP3C, CEP15, MPP7, KIAA1143, LIN7C, PRIMPOL,
RAD50, RAPGEF6, KLHL35, STYX, AC024592.12, STX12, MAPK1IP1L, MICU2, BBS10, TCAF1, PIP4K2A, LSM5, SUV39H2, MAIP1, NICOL1, MTFR2, RIF1, TIGD7, HSBP1, VRK1, RLIG1, KATNAL1, MMACHC, NUDT15, U2AF1

Down-regulated or lower (250):
AARS1, ABCD1, ABI2, AC002985.3, AC027682.1, AC084219.2, AC090094.1, ADAM8, ADGRE2, ADIPOR2, AEN, AF011889.5, AFG3L1P, AL358113.1, ALDH1L2, ALPK3, APP, ARFGAP2, ARHGAP45, ARHGEF3, ARHGEF40, ARMCX7P, ASAP1, ASNS, ATF4,
ATP13A1, B3GALNT2, BAG6, BAHD1, BBS1, BRWD3, C1GALT1, CAMTA2, CARS1, CBS, CCDC92, CDADC1, CDC42BPB, CENPBD2P, CHAC1, CHTF8, CLSTN1, CNOT12, CNOT3, COG1, COMMD2, COQ8B, CSTF2T, CTD-2132N18.3, CTIF,
CTSZ, CYFIP2, DCP1A, DCP1B, DENND2D, DERL1, DLST, DNAJB2, DNAJB5, DNASE1L1, DSTYK, DUSP2, DYRK1B, EDA2R, EDC3, EIF2S2P4, EIF4EBP3, EIF4EP2, EMD, EMILIN2, EP400, EVI5L, FAF1, FAM131A, FAM47E-STBD1,
FAM53C, FBXL17, FHIP2B, FLII, FLNA, FMC1-LUC7L2, GDF15, GGT1, GIGYF1, GLYR1, GPAT3, GRN, GSPT2, HDAC10, HELQ, HES2, HIPK3, HNRNPA0, HNRNPUL1, HPS1, HPS6, HYOU1, IDS, IGF2R, IQSEC1,
JAKMIP2, KCTD2, KLHL2, KPNB1, LA16C-306E5.2, LAMB2, LPIN2, LRRC37A, LSM14B, MAN2B1, MAP3K11, MAPK8, MAPKAPK2, MAPRE1, MARS1, MED12, MEF2D, MGRN1, MPO, MRAS, MSL1, MYLK, NACC1, NHLRC1, NPTN,
OPLAH, P4HB, PCK2, PCTP, PDE4A, PDGFRB, PDLIM7, PEF1, PEX5, PGAP6, PHC1P1, PHGDH, PHLDB3, PIGZ, PIP5K1A, PLBD2, PLD3, PLEKHO2, POGLUT1, PPARD, PPIAP22, PPIF, PPP1R8, PPP1R9B, PRDM4,
PRKCE, PRMT9, PROSER1, PRPF40B, PSAP, PSAT1, PSMC1P1, PSMD4, PTPN23, PTPRN, RAB1A, RAB43, RAB5IF, RAC1P2, RAD23B, RAVER1, RBM15B, RGPD8, RHNO1, RNF10, RNF113A, RNF123, RNF38, RNF40, RP11-108O10.8,
RP11-140L24.4, RP11-340I6.6, RP11-490H24.5, RP11-566K11.2, RP11-619A10.1, RP11-673C5.1, RP5-862P8.2, RPN2, RPRD1B, RRAGA, SARS1, SBF1, SCAMP1, SCMH1, SCYL1, SESN1, SH2B2, SH3BP1, SH3PXD2B, SLC10A3, SLC16A3, SLC1A5, SLC38A1, SLC7A5, SMARCD1,
SMPD2, SPATA13, SRF, SS18, STIM1, STX16-NPEPL1, STX4, STX5, SUN2, SYVN1, TBC1D10B, TBC1D3I, TBL2, TCEA1P2, TESK1, TFDP1, TGFB1, TLN1, TMEM64, TNS2, TP53INP1, TRIB3, TRIM62, TRIM8, TWF2,
TXNDC11, UBE2F, UBE2V2, UBQLN4, UCK1, USP32, VAV1, VOPP1, WDFY4, WWP2, YARS1, ZFP91-CNTF, ZNF211, ZNF213, ZNF304, ZNF319, ZNF322P1, ZNF324B, ZNF547, ZNF561, ZNF641, ZNF646, ZNF671, ZNF697, ZNF805

Gene set: Gcn2 Mdsc Immunosuppression Microenvironment GSE140026 2
Study: GSE140026
